Organism: Homo sapiens
Source: Enrichr library L1000 Kinase and GPCR Perturbations
Set type: genes differentially expressed after knockdown, knockout, mutation or overexpression of the named gene
Resource: https://clue.io/

Up-regulated or higher (300):
DPP3, EVI5, CASP10, TMEM204, P2RY14, CCIN, CYSLTR2, KIF26B, GSDMD, GABRQ, RS1, LPAR2, NDOR1, DUX4L8, MAPK4, OVOL1, DSCR4, TCEA1, TTC4, STAT1, GDAP1, BTG4, ZNF701, CD7, LY96,
ZFC3H1, MUC5AC, ELP6, SOX1, C1orf216, CYP2C19, KISS1, SPAM1, DMP1, CDK20, DCHS2, NAT8B, KLHL20, CRYBG2, OR7C1, DENND6B, KLHL29, ALX4, MACROH2A1, GFI1, AGAP2, FAM204A, PCBP2, LMF2, MEF2C,
YIF1B, CCZ1, FNDC11, NXF2, ARR3, MTIF2, MCPH1, ERBIN, PHAF1, ZNF79, GPER1, ARFGAP1, INKA2, SUPT7L, ATP5PB, CHD4, ETV2, ARHGEF15, EMID1, TRIM31, LUZP2, NR4A1, C22orf31, FLJ42627, TRIM23,
CSNK1G1, OGFOD2, LOC729799, DNAAF8, TUT1, CFAP44, SPIN2A, KIF11, VPS13A, KITLG, PCDHGA3, ZBTB40, TOP3B, ARHGAP15, SULT1E1, H4C7, CRHR2, CROCCP3, NDUFA10, FADS2, IL12RB1, FRK, H2AC15, PCDHGA8, PDX1,
H6PD, TNFRSF4, DCAF4, CYTH4, VTN, ESRRB, GAST, KCNE1, EPB41, TECTA, PKIG, ORAI2, TRIM15, XPNPEP3, EPB41L5, MYH7B, SLC39A9, TKFC, RUNX1, TGS1, PPARA, PPP1R1A, ARB2A, PLAAT2, SLC2A11,
HOXD12, INS, RXFP3, CYRIB, ZER1, ASPM, OSBPL3, CHPF, ITGAX, CBY1, BAZ2A, PCDHGA11, PRICKLE3, FLAD1, ZNF749, H4C13, COQ6, INPP5E, RPS10, PANK2, TRPC2, POU3F4, EVC, OPRPN, MINDY3,
KLHL12, SLC16A3, TCP10L3, PITPNM3, SPATA6L, PDE12, XYLB, PRX, WIZ, UBC, PPIEL, ATPAF2, ACKR2, MKRN3, NOTCH3, NFRKB, INPP5B, CDK19, SLC34A1, ESR2, PPIL6, IKBKE, ABHD3, ST18, PASK,
SOD3, IGLV6-57, ERVMER34-1, WDR45B, CSGALNACT2, KRTAP2-4, ETV6, GTF3C3, NYX, DPY19L2P2, ZFYVE26, PEX16, MAU2, TCIRG1, SBF1, CDC16, GUCY1B2, CPLX2, DELEC1, NPBWR2, DHDDS, RP2, SLC12A4, IFIH1, GRIK1,
CBARP, PLD2, ATN1, STIM1, ZNF133, PCDH9, PLEKHO2, MED31, AURKC, TAOK3, GRID2, QTGAL, NOLC1, HRH2, RMDN1, RPS6KA6, METTL5, FBXL12, SIRT3, AHCYL2, PCIF1, ADAM3A, NAGA, SPMAP2, IDH3G,
ZKSCAN8, ALPK1, ZC3H7B, ZXDC, ZNF556, EEF1G, SLC12A6, LINC01963, TOM1, GID8, RPS6KC1, UBQLN4, ZNF395, CTLA4, ZC3H14, KRTAP1-1, ZNF154, DCAF17, ABCD3, ATG4B, BRINP1, REM1, PBOV1, PDK2, UBXN2B,
RGP1, EIF2S1, ZBTB7B, TAS2R13, PRM2, OR2S2, C3orf36, OR1F2P, FDXR, IL15RA, ERC1, FBXL8, RBM10, YTHDF1, GNAT3, ANGEL1, HCG4B, ZNF224, SLC26A1, PPP1R2C, DSTYK, LBX1, PRKAB2, CDCA4, BUB1,
SEMA4F, PDE6B, ZNF35, KCTD3, VENTXP1, PROSER1, NFYC, STXBP3, GOLGB1, NOTCH4, RAB40C, MTMR8, COPS8, NCR2, NAB2, TUB, LARGE1, TTLL5, MRTFA, RAD50, KIF25-AS1, EPCIP, DNAJC13, ZNF549, DCAF1

Down-regulated or lower (300):
ABCA6, ABRAXAS2, ADM, ALG3, ANAPC15, ANKHD1, APOL6, ARHGAP45, ARHGAP6, ARMH3, ART4, ATP5PO, ATP6V0C, ATP8A2, ATXN7L1, BANP, BCAM, BICDL1, BIRC5, BMP7, BORCS6, BSN, BTC, C1orf159, C6orf47,
CACYBP, CALM3, CAPN5, CASC3, CBLB, CCDC22, CCDC9, CCRL2, CDC25A, CDC27, CDC7, CDK12, CDK2AP1, CEBPG, CELSR3, CENPA, CERS2, CFDP1, CHTOP, CHUK, CLASP2, CLP1, CREM, CSF2, CSNK1G2,
CST7, CST8, CTH, CUL2, CYP7B1, DAZAP1, DBNDD1, DCAF10, DCAKD, DCTPP1, DDX19A, DLL3, DNAJA1, DNAJA4, DNALI1, DNM1, DOHH, DPH5, E2F2, ECH1, ELAVL2, ELL, ENAH, EPB41L4A, ERLIN2,
ERMAP, EXOSC2, FAM53C, FAM89B, FASLG, FBXO41, FBXO5, FER1L4, FPR2, FPR3, GAMT, GEMIN4, GGA2, GLRA1, GNA14, GOLIM4, GPR32, GSG1, GYPA, GZMM, H2AX, HAND1, HBZ, HCN2, HILPDA,
HMG20B, HS3ST1, INVS, ITGB5, ITPK1, KCNAB3, KCNJ6, KHDRBS1, KIAA0040, KIAA0408, KIF15, KIF18B, KIF1C, KIF2C, KIFC1, KLC2, KLK12, KRT24, KRT84, LEFTY2, LFNG, LIAS, LIFR, LMO1, LNPEP,
LOC254896, LRRC8E, LSM2, MAGEB4, MAGOHB, MAP1LC3C, MAP2K1, MAP4K2, MBD2, MBD3, MBIP, MED14, MED21, MEN1, METAP1, METTL2B, MIS18A, MLEC, MMP28, MRPL11, MRPL17, MRPL58, MRPS14, MRPS35, MSH6,
MSL2, MTNAP1, MX2, MYCBP2, MYOZ3, NCALD, NCAPH, NCKAP1, NCKIPSD, NDUFAF5, NOL11, NOP56, NR2F6, NRF1, NUP54, NUP93, OAS1, OR5I1, OTOR, PAGR1, PARP6, PDCD2, PHC3, PHF8, PHKA1,
PHLPP2, PIK3CG, PKD2L2, PKMYT1, PLPP3, PNP, POLA2, POLB, POLR2H, PPFIA3, PPID, PPP1R17, PPP2CA, PRC1, PRIM1, PRP4K, PSMB5, PSMB6, PSMC3IP, PSMD4, PTCH2, PTGDR, PTPRN2, PTTG1, PTTG3P,
PUF60, PYY2, RARA, RBL1, RBM22, RBM34, RECQL4, REEP1, RFC2, RFC5, RFPL1S, RGL1, RHBG, RNASE3, RNF8, ROBO4, RPL14, RPL36AL, RPN1, RPS15A, RPS2, RPS7, RRM1, RSL24D1, RSRC2,
SERP1, SETMAR, SHCBP1, SI, SIPA1L3, SIRT1, SIRT4, SIX5, SIX6, SLC25A32, SLC38A2, SLC6A16, SMG6, SND1-IT1, SNHG14, SNRNP25, SOCS1, SOCS3, SON, SOX4, SPRYD7, SPTA1, SRBD1, SRPRA, STAT2,
STIL, STRAP, SUCLG1, SUMO1, TBC1D4, TESPA1, TFB1M, TFCP2, THAP10, TIAL1, TMEM126B, TOP3A, TOR1B, TP53BP2, TSC22D2, TUBB1, TUBB4B, TUBB6, TULP1, TUT4, TXK, UBE2E1, UCN, UCP2, ULBP1,
UMPS, VAPB, VDAC2, VPS54, VSIG10, VSNL1, WASL, WDR74, WDR83OS, WNT7A, XPO7, XRCC1, YOD1, ZBP1, ZDHHC7, ZMYM5, ZNF195, ZNF222, ZNF329, ZNF350, ZNF613, ZNF675, ZNRD2, ZSCAN12, ZWINT

Gene list: S1PR3 knockdown 96h A549
